Gene set: EIF1AY OE human GSE36036 sample 1571
Species: Homo sapiens
Database: Enrichr library Gene Perturbations from GEO
Study: GSE36036
Set type: genes differentially expressed after knockdown, knockout, mutation or overexpression of the named gene
Resource: http://www.ncbi.nlm.nih.gov/geo/

Up-regulated or higher (262):
SLC49A4, HPGD, METAP1D, SNORD14C, MYO1E, LOC100506990, ARL8A, PLAAT2, SNORD116-21, SH3RF1, SMG7, RNF157, DCC, TOMM34, IGHG4, PCDHB2, TMEM41A, FAM111B, GLB1L2, ANKEF1, ERC2, ALG3, CLGN, ZNF253, PHACTR4,
PHKA1, BAGE4, PLAGL2, FCGR2A, PI3, CCDC6, TMEM254, CDH2, GPC6, SSX1, SULF2, NUDT11, PHF21A, SHANK2, CR2, DENND1B, CES3, FOXJ3, TPTE, RSL1D1, SNORD116-14, MAGI1, DSEL, GRB14, CCDC85C,
GBA1, PLTP, HEG1, EVC, GLMP, CROT, BAIAP2L1, HSPA4L, SNORA8, ACVR1, MYC, S100A11, MRPL45, DCP1A, UBAP2L, OCR1, GLDC, MAGI3, PEMT, LEF1, TPTE2, ARB2BP, KIR2DL1, GCNT4, ZC2HC1A,
CTSW, ZNF286A, TMEM184B, ESRP1, IGHD, MAP3K21, SCN9A, PIAS1, GEM, TEAD1, H2BC12, NDNF, OR11H12, LY75-CD302, ZFP36L1, MET, GSTM1, DTNA, CDIN1, PHB2, MAGEB2, CCND2, MIR155HG, LILRA1, GAL,
PLAC1, TBP, PTP4A3, AFDN, USF3, UBLCP1, FHIT, DNAH14, TMEM97, LIPH, CHRNA5, EMP2, STK33, RWDD2B, PLEKHA7, OCLN, MEF2D, IKZF2, OCLM, PPIC, MIR221, FAM171A1, DSG2, AREG, LOC400590,
PRRC2C, PCDHB4, RGL1, TPD52L1, POLR2H, SOS1, PPP1R9A, POLR3G, NDRG3, MEF2A, SNORD116-18, SNORD116-15, NFATC2, GPR63, SEPTIN6, DESI1, WASF1, STEAP1B, ISG20L2, DNAJC12, IL2RG, WNT11, ETV1, MSL3B, PRKAB2,
LOC644669, NETO2, SHTN1, NPIPB5, ERAP2, CCDC181, ADIPOR1, IL6, IFI16, TMEFF1, SELPLG, F2R, TGFB2, SRRM1, FERMT1, MIR639, SNORD116-20, APBB2, NCAM1, PXDN, RPL34-DT, ATF6, S100A10, RPS26, SNORD53,
PCDHB5, CHAMP1, SPMIP4, FAM133A, SULF1, MTF1, MAGEC2, GABRG2, MAP1B, MAGEC1, IL12RB2, TSPAN7, UBE4A, PDE6D, MYO1B, ZDHHC9, TCF7L2, FAM86C1P, LSM12, PRAME, YY1AP1, GRIP1, NKAIN2, INTS13, CHRM3,
ZYG11A, SNORA50A, PLCB1, ELOA, BMPR1A, PLAG1, TMEM179B, PALB2, GBA1LP, AQP9, POLR1HASP, SNORA3A, PKP2, EXPH5, MEST, MUC1, HBEGF, OR56A4, PPA1, DENND2C, GORASP2, GATAD2B, BAMBI, LINC01446, DSP,
PTCH1, CREB5, ITM2C, DTL, RPL23A, NAXE, KIF2A, FRK, TESPA1, HLA-DPA1, RIMBP2, TFAP2A, ZNF675, JPH1, NDUFA12, MARK1, UCHL1, FAM169A, RNF38, KDELR1, RPRD2, MAL2, TRAPPC1, CFAP54, DUSP7,
NSA2, ERVFC1-1, SLC10A5, APOBEC3B, CTTNBP2NL, PLAGL1, ADGRE2, P2RY14, ATF1, PTPRZ1, BMPR2, NCSTN

Down-regulated or lower (338):
ABCA13, ABCA5, ABCB10, ABCB6, ABCD3, ABCG2, ACSL6, ADGRB3, ADGRL2, AHSA2P, ALAD, ALDH1A1, ALDH2, ANAPC16, AP5B1, APMAP, APOBR, AQP1, ARG1, ARGLU1, ARLN, ARMCX3, ARRDC2, ART4, ATG14,
ATP2A3, ATP8B4, AZU1, B2M, BCL2, BCL2L15, BHLHE41, BLNK, BLVRB, BMP6, BPI, BTBD3, BTK, BTLA, BTN1A1, CA8, CADPS2, CALCRL, CAMP, CARMIL1, CAT, CCND1, CCR2, CD180, CD24,
CD28, CD63, CD79A, CDH1, CDK5RAP3, CDKN1B, CENPI, CENPK, CHI3L1, CHIT1, CIRBP, CLCN3, CLK1, CLPTM1L, CMAS, CNTN5, COMMD3, CPOX, CREBZF, CRIPAK, CROCCP2, CSGALNACT1, CTSG, CTSL, CTTN,
CXCL12, CYBRD1, CYP39A1, CYP4F3, DBNL, DCAF11, DCK, DCP2, DDX3Y, DDX5, DEFA3, DEFA4, DEPTOR, DERL3, DHRS13, DKK1, DNAH7, DNAJA4, DNAJB9, DNAJC10, DNM1P46, DORIP1, DUSP22, DYNLT5, EDNRB,
EFNA5, EIF1AY, EIF4A2, ELANE, ENO2, EPHA6, ERBB4, FAM13A, FBP1, FBXW7, FCER2, FCN1, FCRL2, FCRL3, FCRL5, FCRLA, FFAR2, FGFR1OP2, FHDC1, FOLR3, FRZB, GADD45A, GCLM, GGTA1P, GPR141,
GPSM2, GRAMD1C, GSN, GUCD1, GYPA, H1-5, H2AC4, H2BC10, H3C11, H3C12, H3C2, H3C7, H4C1, H4C12, H4C2, H4C4, H4C6, HBG2, HCAR3, HCLS1, HERC5, HGF, HIF1AN, HK1, HK3,
HLA-DOB, HMBS, HMGB2, HNRNPH1, HNRNPR, HOOK1, HP, HSD17B4, HSPA1A, HSPA1B, HSPA6, ICAM3, IFI44, IFI44L, IFI6, IFIT1, IFIT1B, IFIT2, IFT57, IGKC, ILF3-DT, ISL2, ITGA2B, ITGA8, ITGAM,
KCNJ3, KCNMB2, KDM5D, KEL, LAMA2, LAMP3, LMO4, LOC100131943, LOC100134868, LTBP1, LTF, MAP2, MARK3, MBOAT2, MC4R, MFHAS1, MFSD2B, MGST3, MIR101-2, MIR144, MIR24-2, MIR29C, MIR451A, MMP9, MOXD1,
MPHOSPH8, MPO, MRFAP1, MS4A1, MSRB1, NBEA, NCAPG2, NDUFA1, NEGR1, NHLRC3, NLGN4X, NUGGC, NXPE3, OAT, OLR1, ORMDL1, OSGEP, P2RY8, PADI4, PAIP2B, PANK2, PAQR9, PCDH9, PCNA, PDCD4,
PDK1, PDXK, PDZRN4, PIGQ, PITHD1, PLD4, PPP1R21, PRC1, PSMA6, PTK2B, RAB27A, RALGPS2, RASGRP3, RCBTB2, REXO2, RHAG, RHCE, RIMKLB, RIPOR3, RMRP, RNA28S5, RNU5A-1, RNU5E-1, RPIA, RPL9,
RPS4Y1, RSAD2, RSRP1, RWDD3, S100A9, SCAMP5, SCARNA10, SCARNA17, SCARNA7, SCARNA9, SCN3A, SDHAP2, SEC62, SEL1L3, SELENBP1, SESN3, SLC17A9, SLC22A16, SLC22A4, SLC25A21, SLC26A5, SLC2A1, SLC38A10, SLC39A7, SLC40A1,
SLC41A2, SLC44A1, SLC4A1, SLFN14, SNORA21, SNORA27, SNORA31, SNORA64, SNORA80E, SNORD26, SNORD38B, SNORD3D, SNORD45B, SORT1, SPTA1, STAP1, STK11, SYCP3, TAL1, TANGO2, TASL, TEX30, TFRC, TK2, TLCD4,
TLR10, TMEM167A, TMEM52B, TMX4, TNFSF18, TNFSF4, TNKS, TRIM10, TSPAN2, TSPAN5, TSPO2, TSR2, TTC28, TTN, TTTY10, TVP23B, TXLNGY, UBA5, UBAC1, UGT2B15, UGT2B17, UGT2B7, UNC5C, UROD, UROS,
USP9Y, UTY, VBP1, VCP, VNN3P, VPREB3, WASH5P, WDR6, WNT16, XPO7, ZFAND4, ZFY, ZNF841
